Gene list: Camicinal
Species: Homo sapiens
Database: Enrichr library LINCS L1000 Chem Pert Consensus Sigs
Set type: genes differentially expressed after treatment with a drug or compound
Resource: https://maayanlab.cloud/sigcom-lincs/#/Download

Up-regulated or higher (246):
ACKR3, ACOX2, ACP5, ACTA2, ACTR10, ACYP2, ADH1C, ADH5, ADIRF, ADM, AGA, AGT, AKR1C3, ALCAM, AMZ2, AP3S1, AQP3, AQP4, ARPP19, ASPA, ASS1, ATF3, ATG5, BAALC, BBOX1,
BDH2, BLNK, BLVRB, CA12, CA2, CAP2, CASP7, CCK, CD36, CD69, CD99, CDC20, CFI, CGRRF1, CHMP1B, CHMP2B, CHMP6, CHN1, CLCA4, CLDN10, CLDND1, CLIC5, CLU, CNIH1, COMMD8,
COX5B, CRABP2, CRYZ, CSTA, CTNNA2, CXCL12, CXCL14, CYB5A, CYCS, CYP2J2, DAXX, DAZAP2, DIPK1A, DMAC2L, DNAJB9, DOK5, EAF2, EEF1A2, EFCAB11, EGLN3, EMX2, ENPEP, ENPP2, ENPP4, ESD,
EVI2A, F2RL1, FABP4, FABP5, FAR2, FEZ1, FGFR3, FGGY, FHL1, FKBP14, FKBP1B, FMO4, FOXG1, FRZB, GAP43, GATM, GGH, GJA1, GLIPR1, GLUD2, GLUL, GNAS, GOLGA7, GOLT1B, GPC4,
GPR37, GPX7, GREM1, GRIA2, GSTO1, GUCY1B1, HBB, HBD, HEY1, HILPDA, HINT1, HOPX, HSDL2, HSPA2, ID3, IDE, IDH2, IFI27, IFI44, IFI6, IFIT1, IFITM1, ISG15, ITM2C, KCNE4,
LAMP5, LDB2, LEFTY1, LIPA, LMCD1, LMO2, LOX, LPAR1, LPL, LY86, LY96, LYPLA1, LYRM1, LZTFL1, MAB21L2, MAP1LC3B, MAP2K6, MAT2B, MDK, MRPL15, MRPS18B, MYBPC1, MYL6B, NAT1, NDUFA7,
NDUFB5, NPY1R, NREP, NRGN, P4HA1, PBLD, PCK1, PEX11A, PEX2, PFDN5, PIP5K1B, PLAC8, PLCB1, PLEKHF2, PLIN2, PLIN3, PLK1, PLN, PLP1, PLPBP, PLPPR4, PNMA2, PON2, PPP1R3C, PRDX2,
PSMA6, PSMD10, PTX3, QKI, RAB13, RAPGEF5, RBP1, RCAN1, RCAN2, RCN2, RGCC, RGS4, RIDA, RNASE1, RPA3, RSL24D1, S100A7, S100A8, SCAND1, SCG2, SCRG1, SDC1, SDC2, SEL1L3, SELENBP1,
SELENOP, SELENOW, SERPINI1, SESN1, SH3BGR, SIDT1, SKP1, SLC15A2, SLC16A1, SLC26A3, SLC2A10, SLC35A5, SLC39A8, SLC4A4, SLN, SMAGP, SNAP25, SPON1, SSBP2, SSR3, STMN2, STOM, SYT1, TAC1, TAF9B,
TEX10, TFPI, THY1, TIMM9, TMEM140, TMEM38B, TMEM47, TMT1A, TNFAIP6, TNNC1, TP53I3, TPBG, TPGS2, TPM4, TRAM1, TSPAN3, TSPAN7, TXNDC9, UCHL1, VSNL1, ZNF226

Down-regulated or lower (243):
ABCC10, ABL1, ACACA, ACADVL, ACSL1, ACSL3, ACTN4, AKR1B1, ALDH1A3, ANKRD10, ANKRD11, ANKRD17, ANKRD27, ANXA3, APOD, ARAP1, ARG2, ARGLU1, ARHGEF7, ARID4B, ATP6V0E2, ATXN7, AZGP1, BIK, BRD2,
BRD4, CAVIN1, CCL19, CCNL1, CCNL2, CD55, CDA, CDH1, CDK11A, CHD7, CILP, COL15A1, COL16A1, COL7A1, COL9A2, CRISP3, CRISPLD2, CRTC3, CSGALNACT1, CSRP1, CTBP2, CTPS1, CXCL1, CXCL13, CXCL9,
DCBLD2, DEGS1, DGCR2, DKC1, DMXL2, DNAJB2, DROSHA, DSP, DUSP4, DVL1, EGR1, EHBP1, EIF3B, ENAH, EPB41L3, ESYT1, EXT1, F5, FAM50A, FBLN1, FHOD3, FLNA, G0S2, GAB2, GABBR1,
GLA, GNA11, GOLGA8A, GOLM1, GPATCH8, GZMK, HMG20B, HNRNPA1, HNRNPA2B1, HNRNPM, HSPA1A, HSPA6, ICE1, IGHMBP2, IKBKE, IKZF1, IRAK1, IRS1, IRS2, ITGAM, ITGB1BP1, JADE1, JAG1, KCNK3, KLC1,
KLK11, KLK2, KLK3, KMT5B, KPNB1, KRT14, KRT15, KRT18, KRT7, L1CAM, LCN2, LEF1, LGR4, LPCAT1, LPIN1, LSS, LTBP3, LUC7L3, MAGEA12, MAGEA3, MAGEA4, MAGEA6, MAML1, MAPK8IP3, MAST2,
MBP, MECP2, MET, MFSD12, MICAL1, MITF, MLPH, MLXIP, MPRIP, MTMR1, MYH10, NADK, NAV2, NAXD, NBL1, NBPF10, NCALD, NCAM1, NKTR, NKX3-1, NOP56, NOTCH2, NOTCH2NLA, NPIPA1, NUCLEOLIN,
NUMA1, NUP50, NXF1, NXN, ODC1, OLFM4, PACSIN2, PANK2, PBX3, PCNA, PFKP, PHACTR2, PIK3CD, PILRB, PKD1, PKD2, PLCB4, PLOD1, PNKP, PNN, PPFIA1, PRPF3, PTCH1, PVR, PXDN,
PYGB, RBCK1, RERE, RIN2, RIPK4, RPL10, RUFY2, S100A11, SERPINE2, SETD5, SFRP1, SFRP4, SH3BP4, SLC23A2, SLC25A36, SLC43A3, SLC7A1, SLIT2, SLTM, SMARCC2, SMC1A, SON, SOX10, SPG7, SRD5A1,
SRRT, SSRP1, STAT1, STIP1, STK39, STUB1, SUN1, SUSD6, SVIL, TACC2, TACSTD2, TBC1D4, TBL1X, TBX3, TCF20, TCN1, TESC, TGFBR2, TGM2, TGOLN2, TIAM1, TM4SF1, TNFAIP2, TNFRSF25, TPR,
TRAF3, TRIM44, TRIO, TSC2, TSPAN4, TSPO, TXNRD1, UPF3A, UPF3B, USP47, USP48, WWC3, ZC3H11A, ZC3HAV1, ZNF638, ZNF692, ZRSR2, ZZEF1
